Silenced gene: N4BP3
Species: Homo sapiens
Database: CM4AI KOLF21J CRISPRi Gene Perturbation Atlas, Harmonizome

Up-regulated genes (314):
ABCG5, ABHD16B, ACP4, ACTR3C, ADAM7, ADGRG7, ADH1A, ADRB1, ADRB3, AGAP2, AKR1B15, AKT3, ALOX15, ALOX15B, ANLN, APOH, APOL4, ARID5A, ARL5C, ASAH2, ASCL5, ASIC4, AWAT1, AWAT2, BAAT,
BCL2L15, BHLHA15, BLOC1S4, BTNL3, C11orf87, C17orf113, C3orf22, C7, C7orf57, CA2, CACNA1S, CAPN8, CARD18, CBLN3, CCDC166, CCDC171, CCDC42, CCR1, CCR4, CD200R1, CDCA3, CDCA4, CDX4, CELF6, CEND1,
CEP290, CFAP157, CFAP45, CFAP97D2, CHRD, CHRNA6, CIMIP3, CLDN16, CLDN34, CLEC6A, CLIP4, CMPK1, CNKSR3, CNRIP1, CPB1, CRIP3, CRYGD, CS, CSF1R, CTXN2, CXCL13, CYP4B1, DEFB124, DLK1, DLX5,
DLX6, DNAJB1, DNAJB13, DRC5, E2F7, EDN3, EFCAB13, EI24, EIF2S3B, ELFN2, EMCN, ENTPD8, EOMES, EREG, EVPLL, FAM186A, FAM221B, FAM81B, FAM9C, FGF17, FGL2, FOXN4, FUT5, FYB2, GABRA4,
GALNS, GALNT16, GARIN5B, GARIN6, GATA1, GATA5, GFRAL, GGT5, GJD2, GJD4, GKN1, GLCCI1, GLI3, GNLY, GOLGA8J, GP1BB, GPAA1, GPR12, GPR183, GPR62, GPRASP3, GSDMC, GSN, GTF2A1L, H2BC12,
H3-7, HAPLN2, HAPLN4, HCST, HDDC2, HEMGN, HKDC1, HNRNPH3, IFI27L1, IFT25, IL31RA, INTS8, IRAG2, IRF4, ISL2, ITGBL1, ITIH6, JMJD4, KCNA7, KCND3, KCNE4, KCNK9, KCNMA1, KCNT1, KCTD2,
KCTD9, KLK2, KRABD2, KRT86, LAIR1, LAMP3, LCT, LENEP, LHFPL7, LKAAEAR1, LMX1B, LOC107986837, LRRC73, LRRN4CL, LTF, LY6G6D, MAG, MAPK8, MBD5, MEFV, MELTF, MIA, MT1A, MTNAP1, MXI1,
MYADM, MYH13, NAA11, NAPSA, NCKAP1, NCOA2, NCR3LG1, NEURL3, NGB, NKX2-4, NLRP14, NOBOX, NPPA, NR0B1, NR4A3, NRGN, NRROS, NRSN1, NTRK1, NTRK2, NUTM2A, NUTM2B, OR11H4, OR13G1, OR14A2,
OR1C1, OR1R1, OR2AG1, OTOP2, OVCH2, OVOL3, P2RY13, PAPOLB, PBX3, PCDHB11, PCDHGA2, PCDHGB4, PCGF6, PDC, PDE6A, PGBDF, PHACTR2, PHLDA3, PKM, PLPP4, PLXDC1, POLE2, POTEI, POU4F1, PPEF2,
PPP1R11, PPP1R27, PPP1R3A, PRDM7, PRSS57, PTGER3, PTPN4, PYHIN1, R3HDML, RAB33A, RAET1E, RALYL, RASL11A, RHOJ, RMND5B, RNASE6, RORC, S100P, S1PR5, SCRT2, SEC14L3, SEC63, SERF1A, SERPINA5, SIAH3,
SIDT1, SIRPG, SIX6, SLC17A8, SLC38A3, SLC4A5, SLC5A1, SLC5A8, SLC6A18, SLC7A9, SLCO1A2, SLX1A, SMIM14, SMYD1, SNCB, SPAM1, SPDYE9, SPEF1, SPMAP2L, SPRR1B, SSTR3, STARD6, STING1, STOML3, SUCLG1,
SUPT20HL1, SYNE3, TACC2, TAF9B, TAS2R1, TBC1D26, TBC1D3L, TBX20, TCEAL2, TDO2, TEKT2, TEX101, TFPI, THOC6, THPO, TLE6, TMA16, TMC1, TMEM71, TMPPE, TMTC1, TOPBP1, TPSAB1, TRPV5, TSGA13,
TSPYL4, UCP1, USP10, VCX3A, WFDC8, WFDC9, WT1, YY2, ZC3H12D, ZDHHC11, ZNF441, ZNF446, ZNF804B, ZPLD1
